Organism: Homo sapiens
Source: Enrichr library L1000 Kinase and GPCR Perturbations
Set type: genes differentially expressed after knockdown, knockout, mutation or overexpression of the named gene
Resource: https://clue.io/

Up-regulated or higher (300):
ABCB9, ABHD8, ACOXL, ACTL8, ADAMTS8, ADARB2, ADGRV1, AGGF1, AIRE, AKAP13, AKAP5, ALX3, AMN, ANKS1B, ANP32CP, ASIC3, ASIP, ATG5, ATP6V1C1, ATP6V1D, ATRNL1, ATXN2L, AVPR1A, B3GALT1, B3GALT5,
BAMBI, BBS9, BCL3, BFSP1, BPY2, BRD4, BTRC, CABP5, CACNA1E, CAMKV, CARS1, CASR, CATSPERB, CBFA2T2, CCNK, CDH9, CDK13, CDK17, CDON, CEACAM21, CELF3, CEP104, CHRNB4, CHRND, CIB2,
CIITA, CLUL1, CNGA1, CNGB1, CNR1, COX10, CTDNEP1, CYP19A1, DAGLA, DCC, DENND2D, DLG4, DLGAP2, DNAI4, DNAJC4, DNALI1, DNASE2, DNM2, DOHH, DPY19L1P1, EFCC1, ELP3, ENTREP2, EPB41L5, EPN3,
ERICH1, FABP2, FAM120C, FAM135A, FBXL18, FEM1B, FGD1, FGF20, FLJ20712, FN3K, FOXD3, FOXJ2, FRMPD4, GAB1, GABRR1, GAD2, GCM1, GDAP1, GJB3, GLP2R, GLRA3, GNRH1, GPALPP1, GPR25, GRID2,
GRM5, GRM7, GSK3A, GTF2A1, GTPBP1, H2BC14, HCRTR1, HERC2P3, HES2, HMGCL, HOXA6, HPS1, HTR4, HTR7P1, IFT27, IGHA1, IKZF1, IL19, IL23A, IMP4, INTS15, IQSEC2, ITGB1, JHY, KCNA2,
KCNV2, KDM6B, KIF25-AS1, KIR2DL1, KLHL18, KLHL4, KSR1, LARGE1, LATS1, LILRA5, LIM2, LMTK1, LOC100287387, LOC145678, LOC257152, LOC729164, LOC79999, LRIT1, LTN1, LYPLA2P1, MAGIX, MAP2K5, MAP3K10, MAPKAPK5-AS1, MARK3,
MAST2, MBL1P, MICALL1, MLLT10, MROH9, MRTFA, MTRF1, MYEF2, MYH15, MYOG, NCOA3, NDST3, NEK1, NEK3, NENF, NEUROG3, NFATC4, NFKB2, NLGN3, NOP14, NPBWR2, NPHP1, NPY6RP, NYX, OCM2,
OR11A1, OR1F2P, PAPOLG, PBXIP1, PCDH1, PCDH11X, PCDHA6, PCDHB17P, PDC, PDE6A, PDE6C, PDIA2, PIK3R2, PITX3, PKM, PLCH2, PLD2, PLSCR2, POU3F1, PPARA, PPP4R4, PRDM14, PRDM2, PRG3, PRKCQ,
PRORP, PRRC2C, PRX, PSG1, PSG2, PSG3, PTH, R3HCC1L, RAB40A, RAB9BP1, RAP1GAP, RAPSN, RASGRF1, RBM12B-AS1, RNF39, RPL13A, RPL3, RPS6KA6, RPS7, RPS9, RRAGB, RSU1, RXFP3, S1PR2, SBSPON,
SCAMP5, SCN11A, SCTR, SERPINA3, SFRP5, SLC1A7, SLC4A10, SLC5A4, SLC7A10, SLC9A3, SMG7-AS1, SNTG2, SNX13, SPATA1, SSTR3, STK3, SUGP1, TACR1, TAS2R10, TBC1D22A, TBKBP1, TBX4, TBX5, TCF3, TCP10L3,
TECTA, TEX13A, TEX15, THAP9, TLK1, TMC7, TMEM8B, TNFRSF13B, TRIM31, TRMT9B, TRPV1, TRPV5, TSGA10, TSPAN2, TTC21B, TTC22, TTC38, TTTY2, UBE2J1, USP10, USP29, UTF1, VAC14, VENTXP1, VHL,
VPS39, VPS53, WASHC5, WBP4, WDR25, WSCD2, YJU2B, YY1, ZBTB40, ZFP36L1, ZFTRAF1, ZIC4, ZNF208, ZNF214, ZNF234, ZNF335, ZNF343, ZNF355P, ZNF358, ZNF385D, ZNF391, ZNF44, ZNF471, ZNF682, ZNF780B

Down-regulated or lower (300):
ZNF695, DBR1, RRH, ZPBP, ACTL6B, FBXO22, LINC01711, SIGLEC6, PGK2, HIF1AN, PMCHL1, DRC11, RASA3, RPL23AP53, ZDHHC17, GPR45, MTNR1B, TFDP3, DNAH3, PPIA, IKZF4, POLR1G, OR2H1, TSSK1B, CYB5B,
ZNF205-AS1, TRPC7, DLL3, PRDM9, PIK3R4, MCM3AP, KCNA10, RSPH6A, INCENP, CCDC57, IFNA7, ASMTL-AS1, APC2, AGBL3, PITPNM3, ANKRD7, ITGB1BP1, CNTN5, KIF5A, KMT2D, SRSF2, GSTCD, DNTTIP2, FTL, SIRT5,
C14ORF56, COG2, SMG6, HAUS5, CST8, EXOSC2, RPL10, DNAAF8, CYLC1, PRDM16, LCOR, CEP295, ZHX3, PPP5C, POU6F1, OR1A2, PRKACG, SPTAN1, PRPS1L1, STAG3L4, IFNA1, PCDHA2, POFUT1, ADAM5, MAGEB4,
NUP88, CDH20, OPRM1, LYZL6, DNM1, NDUFA5, UNKL, SYPL1, LOC220077, PHC3, NOL10, WDR4, AVP, ST7L, MPPED1, EMX1, RXRB, GRM8, KRTAP2-4, OR7E24, GDF11, CHD5, LETM1, IFNA16, SRP9,
GRM6, MTNR1A, AGFG2, AMELY, LMX1B, MBNL1, UNC13A, REEP4, KIF25, TEX12, ARAF, FRMD8, FABP5, PRAME, ZNF576, OR3A3, DELE1, CLCN1, ANGEL2, TNIP3, SLC28A1, PACC1, NMBR, NFRKB, RAD51D,
KCNC4, GLP1R, OSGEPL1, LINC00588, H2AP, RBM14, EMP3, NRL, PDCL, SYNJ1, MYH13, CENPM, SPAST, INE1, LOC100128640, ADCY10, LRRC37BP1, RNH1, CUL3, HSPA8, GNAT2, OTULINL, FRS3, IRS4, IFNA10,
ZNF821, ADAM18, FAM66D, MCM3, PGP, PTTG2, ZNF484, EXOSC1, GPR107, FASTKD2, PPEF2, RHO, GMCL1, IL17A, TRPC2, KIF24, ZCCHC4, TTC13, AKIRIN2-AS1, HCG4B, PAX4, ZNF639, LPAL2, IFNW1, ATF7IP2,
ARPIN, MPIG6B, SUV39H1, CDC45, RPS14, PLA2G3, OR2B6, GABRG3, ADCYAP1, NPVF, NPAS3, LINC00574, PHF7, CFAP74, SNCG, NFE2L2, TAS2R14, IL11, PCNX2, PSMD2, NRF1, CYLC2, FOXL1, NF1, THPO,
PLK4, LOC100287483, TIMM8A, HACD3, UMPS, ZNF174, GRM1, PREX2, RUVBL1, TAS2R13, PHLDB1, KCNJ14, RPA2, FAM186A, MMRN2, PSG11, TNS2, SCIN, NLRP3, RARS2, CD33, NOX3, ZNF154, INSL6, TYMS,
PHTF2, LBR, FAAP24, PSME3IP1, LILRP2, TMCO1, CDKL5, RBM12, SCML2, NR6A1, CCDC86, LOC100131532, SCLY, RFX3, KCNH6, B4GALT7, TAF6L, DISC1, RBMY2FP, TEDC2, KCNA5, MMACHC, CLEC4E, GUCA1B, ATG10,
COX11, GSN-AS1, ENTPD2, PPP1R3A, IL22, C2CD2L, MBOAT7, CD40LG, FBXW10B, RNF31, CASS4, HNF1A, SETD3, KLHL1, F2RL3, MAPK4, AP5S1, YIPF4, UCHL5, PRR34, KRT85, OR12D3, HTR1F, MAGEL2, TAAR5,
PPP2R3C, MTMR7, DIAPH2-AS1, SCARA3, MGAT5, BMI1, RPS6, YY2, GRIA4, PRY, TFDP1, SUZ12P1, DLX4, C8orf33, PTPRJ, EPHA5, PNLIPRP1, NEU2, PBRM1, ZNF142, TSBP1, NPAT, PTCD1, TCP10L, COL8A1

Gene list: SYK knockdown 96h PC3
